# Clonidine (hydrochloride)_A498

Organism: Homo sapiens
Source: Harmonizome dataset Tahoe Therapeutics Tahoe 100M Perturbation Atlas
Set type: drug perturbation
Association: gene-drug perturbation associations by differential expression of gene following drug perturbation
Measurement: gene expression by RNA-seq

Clonidine (hydrochloride) perturbation in A498 cell line (Tahoe Therapeutics)

Increased expression (100):
MYH9, KCNMA1, NAV2, HSP90B1, PLEC, FRMD4A, HNRNPA2B1, RNF213, HSPA5, HIVEP2, SPTBN1, TRIO, ZSWIM6, CTBP2, FMNL2, INTS6, FTL, SOD2, AHNAK, GFPT1, NFE2L1, APOL1, LMNA, YWHAZ, CALR,
IGFBP3, PDLIM5, PLOD2, PTPRJ, DCBLD2, SP100, KYNU, IQGAP1, PRKCA, ASPH, IGFN1, NDRG1, SHB, TLE4, SAMD4A, RIGI, MSN, COPA, PPP1R15A, B2M, HERC4, MCL1, JAK1, EIF1, SEPTIN9,
SMG1, ADM, APP, PDIA6, GPC5, ABL2, SPTAN1, LPP, SRRM2, SEMA4A, PDIA4, FOSB, PALM2AKAP2, TRA2A, UBAP2, HNRNPU, HERPUD1, SMAD3, KIRREL3, TLN1, ESYT2, LYST, ABTB2, TMSB10, TAF15,
NDEL1, CANX, ATF3, UBR4, SFTPA2, AFF1, ARIH1, DNAJC3, ANKRD11, PLEKHA6, SND1, LRRC59, CTNND1, SQSTM1, RPL3, SPAG9, ITPR1, NIBAN1, HNRNPH1, HDAC9, USP53, CNOT1, SPOCK1, OPTN, ACTN1

Decreased expression (100):
CXCL8, SERPINE1, FTH1, GLS2, GPC6, NAMPT, P3H2, RTN4, GLIS3, TFPI, MDM2, EML4, PTBP3, TGFB2, RAI14, NR3C1, SP3, ZFP36L1, PHLDA1, POTEF, VCAM1, RIPK2, TXNRD1, RHEX, TMEM165,
ETV6, UGCG, ABCA1, UBE2D2, NRP1, CDCP1, ADAM10, CSF1, WDR43, GOLGA4, STK17A, TGFBI, ACSL4, GCC2, AGFG1, PTGR1, GNA12, MAP1B, MAP3K2, BHLHE40, NRIP1, UACA, CD44, OSMR, AVL9,
ATXN10, TPM1, CPEB2, GDA, AKAP9, NRP2, MBD5, MFF, SCFD2, SBF2, SPARC, CBX3, PBX1, OXR1, PABPC1, CMSS1, ANXA4, RBMS1, PTPN12, CLINT1, PDE4D, ABCC1, CP, HIF1A, GGNBP2,
PPP1R15B, SCAF11, GPAT3, PALS2, PREX2, CREB3L2, CCDC146, ZNF652, TSPAN13, DDX17, CD46, BICC1, LDHA, VCAN, NOP58, LUC7L2, TBL1XR1, SRPK2, BABAM2, RIC1, KCNK1, TNS3, TRAM1, BIRC6, RAD54B
